Gene set: LJP005 BT20 24H-TG-101348-10
Species: Homo sapiens
Database: Enrichr library LINCS L1000 Chem Pert
Set type: genes differentially expressed after treatment with a drug or compound
Resource: https://clue.io/

Up-regulated or higher (71):
ACP3 ACSL1 AGT ALB ALCAM ATP6V1D BCL11A BCL6 BIK BLNK CALM1 CDK19 CDKN1A CHI3L1 CLU CPE CREG1 CST3 CYFIP2 DPP8 ENPP2 FDFT1 GPX2 GSDMB H1-2
H2AC6 H2BC12 H2BC12L H2BC21 H2BC5 H2BC6 H2BC7 H3C10 HMGCS1 HSD17B4 IGFBP2 ITGB2 LAPTM5 LPXN MAPRE2 MT1X NEU1 NOSIP NPTX2 NR3C1 NR4A2 NTS NXF3 ODC1 PECAM1
PLEK PRAF2 PRUNE2 PTGDS REEP1 RNASE6 SAT1 SC5D SDC2 SELENOP SERPINI1 SGK1 SLC25A4 SQLE STK38L STXBP1 THBD TMEM158 TOB1 TSC22D3 VAMP1

Down-regulated or lower (87):
LAMB1, CCNA2, PDGFC, ALDH1A3, FNDC3B, FOSL1, TSPAN4, GINS1, PLOD2, GLS, MCM4, PDGFRA, VCAN, EFS, GPRC5A, MCM6, MARCKS, PLAAT4, CDC25A, TFPI2, UBE2C, SRC, ANXA1, INAVA, NMI,
ANXA3, PTGER2, GBP2, NFIB, NME4, SFRP1, ITM2A, SLC16A3, NPTX1, UPP1, PYCR1, LMNB1, TPM1, MAL, LGALS3BP, HMGA1, TCERG1, TRIP6, MCM3, PPIF, NRIP1, NUP62, PRSS23, TACSTD2, B4GALT5,
MYOF, PFKP, EGFR, CSE1L, CKS1B, CDC45, AKR1C3, BST2, MAFF, TP53, HS3ST1, COL5A1, FXYD5, EIF4A1, PLPP2, SORBS3, SOX4, CYP27B1, PLAAT3, IFITM1, KRT7, FHL2, HMGB2, MCM2, KRT19,
EFHD1, MDK, OLFML3, EPB41L3, CDK4, WNT5A, THBS1, HOXB7, ALDH1A1, GBP1, KCNK1, LYPLA1
